TOR1AIP2
Homo sapiens, CM4AI KOLF21J CRISPRi Gene Perturbation Atlas, Harmonizome

Up-regulated genes (267):
ABCB4 ABCC2 ABHD18 ABLIM3 ABRA ACKR2 ACOT1 ACOXL ACP4 ACTL10 ACTR5 ACVRL1 ADAP1 ADGRA1 AGPAT4 AIPL1 AKAIN1 ALLC ALPK1 ALPK2 AMPD1 ANGPTL5 ANKRD33 APIP APOB
APOLD1 AQP9 ARHGAP20 ARHGAP26 ARL3 ART4 ASCL5 ATP6V1E2 AVL9 BATF BCAS1 BHMT2 BMP2 BST1 BTG4 BTLA BTNL9 C17orf67 C22orf15 C5AR2 CACNA1C CACNG3 CARNS1 CATIP CATSPERT
CBY2 CCDC169 CCDC92 CCL5 CD200 CD226 CD274 CDC50A CFAP65 CIMIP2B CIMIP5 CIST1 CLC CLDN34 CLIC5 CLNK CMTM8 CNR2 CNTN3 COL11A1 COL15A1 CROCC CRYBA4 CTXN2 CX3CL1
CXCL13 CXCL16 CXXC4 CYP46A1 CYTL1 DAND5 DCAF12L2 DCAF8 DENND5B DNER DPP6 DUSP13B EP300 EPSTI1 ERLEC1 FAM107A FAM177B FAM184A FAM240C FBXO40 FEZF2 FNIP1 FOXE1 FOXI3 FOXP3
FOXS1 FXYD2 GALNT15 GALNT7 GCKR GLT6D1 GLUL GNRHR GOLGA8J GOLGA8M GPR179 GPR37L1 GRIN1 GTF2F2 GTSF1 H2BK1 HBD HHIPL2 HRG HYPK IGSF22 IGSF23 IL21R INHBC INSL6
INTS3 IRF4 IRGM ITPRID1 JHY JSRP1 KCNJ1 KCNJ15 KCNK15 KCTD20 KLHL10 LAPTM4B LILRB3 LITAFD LOC112694756 LOC124903233 LOC124906010 LRRC43 LRRIQ4 LTBR LY6G5C LY6G6C LY96 MADD MARK1
MFAP5 MLIP MLNR MMP12 MOSMO MPPED1 MS4A18 MSMP MTX2 MUC16 MUC6 MYO16 NCR1 NEMF NOTUM NPIPA8 NPIPA9 NPIPB15 NUP214 NWD1 NWD2 OPN5 OR2AJ1 OR52H1 OTOF
PARP3 PCDHA8 PCDHAC2 PCDHGA7 PCDHGB3 PCP4L1 PDILT PLA2G2C PLCZ1 PON3 PPM1D PRDM9 PRICKLE4 PRM1 PROC PROP1 PROZ PRR29 PRSS21 PRSS56 PSG8 PTGDR PTGER3 PTGS1 PTPRM
RAB11FIP3 RAET1E RAX RBM3 RHOT1 RMDN3 RNASE1 RNF113B RNF166 RRM2 RXRG SAMD7 SBSN SCPPPQ1 SELE SEMA7A SFRP5 SFTPB SIX3 SLC22A9 SLC26A9 SLC34A2 SLC35G5 SLC36A2 SLC6A13
SLCO2B1 SPAG1 SPMIP7 SSX7 STK32A SYT1 TAS2R10 TBC1D26 TBX22 TCP10L TECRL TEX19 TEX48 TFEC THEM5 THRSP TIGD7 TIMM17A TLCD3B TLDC2 TM4SF20 TMC3 TMEFF1 TMEM253 TMLHE
TNFRSF19 TNNI2 TNS4 TRAM2 TRPC5OS TRPC6 TSGA13 UBE2L5 UBR1 UCK2 VSIG10L2 XPNPEP2 ZCWPW2 ZNF324B ZNF471 ZNF766 ZXDC
